# Cyclopropane Carboxylic Acid-375 mg/kg in Water-Rat-Liver-1d

Organism: Rattus norvegicus
Source: Enrichr library DrugMatrix
Set type: genes differentially expressed in rat or human cells and tissues after a compound
Resource: https://ntp.niehs.nih.gov/drugmatrix/

Up-regulated or higher (275):
Aadat, Abcb11, Abcc2, Abhd14b, Abhd2, Acaa2, Acadl, Acadm, Ace, Acox1, Acox2, Acsl4, Adamtsl4, Adh1c, Adh4, Adhfe1, Adi1, Adtrp, Aig1, Akap4, Akr1a1, Akr1c14, Akr1c3, Akr1d1, Alad,
Alas1, Alb, Aldh3a2, Anpep, Apoc1, Arf4, Tat, Atp5f1c, Atp5mc2, Atp5mc3, Atp5po, Banf1, Bcap31, Btg2, C4bpb, Ca5a, Ccl22, Cdh1, Cdh17, Cdip1, Cept1, Ces1c, CES5, Churc1, Cisd1,
Cisd3, Clcn1, Cltc, Clu, Cmbl, Coa5, Copa, Cox5a, Cp, Cpb2, Cpeb4, Cpq, Cpt1a, Cpt2, Crot, Csde1, Cth, Ctsh, Ctsl, Cxcl11, Cxcl12, Cyb5a, Cyp1a2, Cyp2e1, Cyp3a18,
Cyp3a23-3a1, Cyp3a9, Cyp4f6, Cyp7a1, Dapk1, Dcakd, Ddx6, Decr1, Dgat2, Dmgdh, Dpyd, Dsp, Eci3, Ehhadh, Emc3, Enpep, Enpp2, Enpp3, Ephx2, Esd, Ethe1, F5, Fah, Fbp1, Fcf1,
Fh, Fmo1, Fmo3, Fmo5, G6pc1, Gabarap, Gda, Gdf15, Gk, Glmp, Glod5, Glul, Gne, Gnmt, Gsta2, Gstm1, Gucy1b2, Gys2, Hacl1, Hadh, Hadhb, Hand1, Havcr1, Hcfc1r1, Herpud1,
Hmga2, Hnrnpa1, Hprt1, Hrg, Hsd17b2, Hsd17b6, Hspa8, Hspe1, Icam1, Id3, Il33, Inhbe, Insig2, Isca2, Kgd4, Klf9, Pnp, Kti12, Kynu, Lamp2, Laptm4b, Lcat, Lgals8, LOC100125365, LOC120101643,
LOC120102456, LOC679725, Lrpprc, Lyplal1, Mag, Map2k5, Marchf6, Mat1a, Mfsd2a, Mrfap1, Mrpl30, Msmo1, Mtch2, Myadm, Napa, Ndufa3, Ndufa5, Ndufb10, Ndufs7, Nedd4, Nit1, Nit2, Nptxr, Nr1h4, Nudt7,
Numb, Orm1, Osbpl9, Pah, Papss2, Pck1, Pecr, Pemt, Pfkfb1, Pgap2, Pgrmc1, Plpp3, Pnpla2, Pold4, Polr2i, Pon1, Ppp4r3a, Prdx1, Psma1, Psmd2, Pts, Pxmp2, Pyroxd2, Rapgef4, Rbpms2,
Rdh16, Reep6, Retreg1, Retsat, RGD1564906, Rnase4, Rnf181, RT1-Da, Rtl8a, Sar1b, Sdhd, Sds, Sec11a, Serpina3m, Serpina3n, Serpind1, Serping1, Sert1, Slc10a1, Slc22a18, Slc25a25, Slc25a30, Slc27a2, Slc2a2, Slc38a2,
Slc38a4, Slc50a1, Slc6a12, Slc6a13, Slc7a9, Slco2b1, Slpi, Smpd1, Snw1, Snx5, Sorbs2, Sptbn1, Sqor, Srd5a1, Stmp1, Stradb, Sult2a1, Sypl1, Tacr1, Taldo1, Tcea3, Tcp1, Tgoln2, Thada, Thnsl2,
Tm4sf4, Tmed10, Tmem135, Tmem14c, Tmem176a, Tmt1a, Tnf, Tnfrsf9, Tns1, Trappc1, Tspan31, Txn1, Txnip, Ugp2, UGT1A6, Uqcrh, Uso1, Vdac2, Vmp1, Wbp2, Wdr83os, Xylb, Zeb1, Zfp36, Zfp36l1

Down-regulated or lower (325):
A2m, Abhd8, Abi1, Acaa1b, Acads, Acat1, Acly, Acsl1, Acss2, Adipor2, Adprs, Afg3l2, Akap17a, Amfr, Anapc11, Ankrd13c, Aox1, Apoa1, Apoa2, Apoa5, Apoe, Arf5, Arl2bp, Asgr1, Asgr2,
Asic3, Atp5f1a, Atp5mc1, Atp6v0b, Avpr1a, Azgp1, Bckdhb, Bkgd, Bmal1, Bola1, Bri3, Bsg, C13h1orf115, C1qa, C1qc, C3, C4bpa, C9, Ca3, Camk1, Carhsp1, Cavin3, Ccl6, Ccs, Cd302,
Cdc50a, Cdo1, Cebpa, Ces1e, Cfi, Clp1, Col4a1, Comt, Cope, Cox7b, Creg1, Creld2, Csad, Ctbp1, Ctsf, Cxxc5, Cyp2a2, Cyp2c11, Cyp2c6, Cyp51, Dcxr, Dohh, Dus1l, Ebpl, Echdc1,
Echdc2, Echs1, Eef1b2, Eef2, Egln1, Ehd1, Ei24, Eif4a1, Emc10, Ephx1, Erp29, Exosc4, F10, Fabp1, Fabp7, Fads1, Fads2, Fahd2a, Fam98a, Fasn, Fbl, Fbxo9, Fcna, Fetub, Fgb,
Ftcd, Fth1, Furin, Gadd45gip1, Gamt, Gbe1, Gc, Gck, Gckr, Gclc, Gclm, Ghdc, Gjb1, Glyatl2, Gnpnat1, Gpha2, Grhpr, H1f0, Hacd2, Hao2, Hebp1, Hibadh, Hmgn1, Hnrnpm, Hp,
Hspa5, Ibsp, Idi1, Immt, Irf2bpl, Itih3, Itih4, Itm2c, Itpa, Jtb, Katnbl1, Kcna2, Khk, Lamtor2, Ldha, Ldhal1, Lhpp, LOC685548, Lypla2, Macrod1, Macroh2a1, Mal2, Manf, Mbd3, Mbl1,
Me1, Memo1, Mfn2, Mgat4b, Mgst1, Mif, Mogs, Mpc1, Mpnd, Mrpl15, Mrpl16, Mrpl28, Mrpl9, Mrps16, Mrps5, Mrps7, Msrb1, Mtarc1, Mvd, Mvk, Mxd4, Myh9, Naxd, Ndufaf8, Ndufb11,
Ndufb8, Ndufv2, Nedd8, Nipsnap1, Nme2, Npc2, Nr1h3, Nr2f6, Nrep, Nsdhl, Nsun2, Nubp1, Nudt4, Oaf, Osgin1, Ostf1, Otc, Pabir1, Pccb, Pdia3, Pdia4, Pdk1, Pfdn5, Pgap6, Pgk1,
Pgls, Pgrmc2, Phb2, Phlda3, Pigr, Pkdcc, Pklr, Plbd2, Plg, Pmvk, Pnrc1, Pop5, Ppa1, Ppp1r3c, Prdx4, Prodh2, Psma5, Psmb10, Psme1, Puf60, Rab5if, Raly, Ran, Rarres2, Rbbp7,
Rcl1, RGD1309362, RGD1565157, Rida, Rnaset2, Rnls, Rpl10, Rpl10a, Rpl12, Rpl23, Rpl32, Rpl39, Rpl6, Rps10, Rps11, Rps15, Rps17, Rps19, Rps20, Rps3a, Rps6, Rps8, Rpsa, Rrp7a, S100a16,
Samm50, Sccpdh, Scp2, Sdf2l1, Sdf4, Selenof, Selenop, Selenow, Sephs2, Serp1, Serpina10, Serpini2, Shmt2, Sigmar1, Slc19a2, Slc22a1, Slc22a7, Slc37a4, Smad5, Smim14, Snrnp25, Snrpb, Sod1, Sod2, Sparc,
Spp2, Ssr2, St3gal6, Stac3, Stard10, Stbd1, Stt3b, Sub1, Sult1a1, Sumo3, Tardbp, Tars1, Tbca, Tfrc, Timm10, Timm13, Tln2, Tmed2, Tmed7, Tmed9, Tmem134, Tmem183a, Tmem205, Tmem256, Tmem50a,
Tmem97, Tprg1l, Tpt1, Tram1, Trir, Tsen34, Tsku, Tst, Ttn, Tubb4b, Txndc15, Tyrobp, Ube2l6, Ubl3, Upb1, Uqcc2, Use1, Usp5, Vamp4, Vegfa, Vkorc1, Vtn, Wbp1l, Yrdc, Znrf1
